Organism: Homo sapiens
Source: Enrichr library Disease Perturbations from GEO
Set type: genes differentially expressed in disease samples or models against controls
Resource: http://www.ncbi.nlm.nih.gov/geo/

Up-regulated or higher (315):
LGALS3, TRAPPC8, UBE2V1, CD81, RPS27A, CAPN2, FGR, SF3B4, NOP10, HLA-DRB4, COTL1, CTSH, MT-ATP6, RPLP0, LINC01002, S100A10, ZDHHC7, EMP3, DOK2, RPL36A, MT-ND4, CTSA, BLOC1S1, IFFO1, ZNF385A,
PKD1P1, CYP1B1, SDF4, FKBP5, TGFB1, VPS28, DENND4B, NXF1, FERMT3, PLP2, CFD, S100A12, H2BC21, GGTA1P, TMEM176A, EIF3H, TCIRG1, H3P6, HBD, RPS26, RPS3A, SYNE3, PGAM1, PHB2, FAU,
ATF4, ATP5PD, RGS2, IER3, RPL26, CALHM2, CTDSP1, DDX39B, SHISA5, GABARAP, HK3, GPX4, FPR1, DOK3, RPL13A, NCF1, LY86, MAP3K7CL, PLAGL1, GNB2, FCGR1CP, UQCR11, PPIA, LGALS2, STARD7,
FLNA, DUSP1, UBB, AP2M1, POLR1D, MSRB1, GBGT1, CD14, CD74, MEGF9, HLA-E, RPL4, AIF1, MKNK2, CSTA, ELOB, BST1, MALAT1, MRPL33, MRFAP1, STUB1, JAML, RPL7A, RPL17, ALAS2,
STAB1, HEBP1, NDUFA1, LSP1, HCK, FCGR1BP, RHOG, STAT6, WASH2P, PPDPF, MICAL1, CSK, TNFRSF1B, KLF10, ATP5MJ, NDUFB8, RPLP1, RPL3, CD36, CD63, FXYD5, UCP2, TGFBI, C5AR1, ABHD17A,
FCER1G, FAM21D, NT5C3A, CD1D, PYCARD, AP2S1, CHKB, MCUB, VSIR, TNFAIP2, RBP7, UQCRC1, TALDO1, GMFG, H2BC12, NME1-NME2, GPSM3, ATP5F1E, CSF1R, PTMAP5, CFP, RPS17, RAB5IF, RPL32, ZNF185,
ARPC3, HIGD2A, MGST1, ATP5F1A, RPL30, HSD17B11, REEP5, TUFM, CD163, RPL27, RPL19, CEBPB, CLIC1, NRGN, BTBD1, YWHAB, OSCAR, MTCH1, MAN2B1, MYO1F, NPIPB5, CREG1, EIF3K, LRRC47, PLXNB2,
GRN, ID2, EFHD2, TMEM167A, ASGR2, RPL29, EIF3E, PTMA, MT-CO2, CDK5RAP3, PSMG2, EDF1, PTPN6, CD300LF, ANXA2P2, LGALS9, RPS29, TPI1, SHKBP1, CALR, PABPC3, PLBD1, AOAH, NDUFA3, ITGAE,
NDUFB9, SH3BGRL3, LTA4H, ATXN10, PPP1R18, ATP5ME, GNG5, CD33, ARRB2, SELL, LILRB2, SPCS1, LILRB3, POLR2L, ATP5MG, RPL39, LILRA6, ARHGAP9, WASH7P, RPS27, ZYX, HINT1, ITGB2-AS1, IL17RA, ANXA2,
ITGB2, IER5, GNAS, LAMTOR1, CST7, EIF3L, VASP, PPT1, F13A1, SQOR, GIMAP7, ZDHHC20, UBA52, RNASE2, NDUFAB1, FCN1, OLIG1, RNF166, CSF3R, CFL1, YTHDF2, NCF1C, BLVRB, RPN2, CD99,
RPL36, LRRC37A2, RPS8, MRPS21, LYL1, YWHAG, RPS20, XIST, RPL22, RNF135, CCL5, MSN, RPS4X, ISCU, LPAR6, PSME1, DBI, ALDOA, SASH3, COX5A, BAG6, HNRNPA1L2, SCO2, PFN1, TIMP2,
PRAM1, ARPC1B, ADAP1, NHP2, CEBPD, SPARC, VIM, WAS, PLIN3, ARF3, LOC728825, COX6B1, ICAM3, FOS, S100A9, ITGAM, CAP1, CDC42, CST3, RPS7, PI4KAP1, MT-ND3, NDUFB11, GNAI2, SRSF2,
EIF3F, LOC100509635, CD4, CD68, NAGK, PKM, GMIP, BTF3, TSPO, RXRA, RGS19, HBA1, NAPSB, ITGAL, PTPRO

Down-regulated or lower (285):
ACTB, ACTR2, ADAM10, ADD3, ALDH1A1, ALOX5AP, ANP32B, ANXA5, AP1S2, APLP2, APOBEC3A, ARF6, ARHGEF3, ARL6IP1, ARL6IP5, ARPC2, ARPC5, ATP2B1-AS1, ATP6V1A, B2M, BACH1, BASP1, C3AR1, C6orf62, CALHM6,
CALM2, CAPZA2, CASP1, CAVIN2, CD164, CD37, CD48, CD52, CDKN1B, CELF2, CFLAR, CHD1, CLC, CLEC12A, CLEC1B, CLEC7A, CNBP, CORO1C, COX8A, CPNE3, CPPED1, CRLF3, CSDE1, CTSC, CTSS,
CYAT1, CYBB, DCAF6, DDX11L2, DEFA3, DEGS1, EEF1A1, EEF1A1P9, EEF1G, EIF2S3, EIF3CL, EVI2A, FCER1A, FCGR2C, FCGR3A, FCGR3B, FGL2, FOLR1, FOLR3, GABARAPL2, GCH1, GIMAP2, GIMAP4, GLIPR1, GNG10,
GNG11, GNLY, GTF2H2C, GZMB, H3-3B, HEXB, HIF1A, HLA-B, HLA-DMB, HLA-DPA1, HLA-DQA1, HLA-DQB1, HLA-DRA, HLA-DRB1, HLA-DRB5, HLA-F, HLA-G, HLA-J, HMGB1, HMGN1, HMGN3, HNRNPK, HSP90AA1, HSP90AB1, HSPA1A,
HSPA8, HVCN1, IFI16, IFI30, IFI44L, IFIT1, IFIT3, IFITM1, IFITM2, IFITM3, IFNGR2, IGF2R, IGK, IL10RA, IQGAP1, IQGAP2, IRF9, ITM2B, JCHAIN, KARS1, KDM5D, LAP3, LAPTM5, LCP1, LGALS1,
LIMS1, LITAF, LOC100505937, LOC100507328, LOC100510495, LOC100510649, LOC440983, LRRC25, LTAP1, LUZP6, LY75, LY96, LYN, LYPLA1, LYZ, MAP3K1, MAP3K5, MAT2B, MBNL1, MIR21, MLH3, MMADHC, MNDA, MOB1A, MORF4,
MORF4L1, MS4A7, MT-CO1, MT-ND2, MT1X, MTMR11, MX1, MYADM, NACA4P, NBPF11, NCOA4, NEK7, NFKBIZ, NKG7, NOMO2, NORAD, NPTN, NR3C1, NRIP1, NUDT3, OAS1, OAZ1, ODC1, OGFRL1, OVOS2P,
PARK7, PDP1, PDZK1IP1, PF4, PIP4K2A, PLAAT4, PLAC8, PNRC1, PNRC2, PPBP, PRDX5, PRDX6, PRF1, PRKAR1A, PRKAR2B, PSAP, PSMB9, PSME2, PTGER4, PTGES3, PTP4A2, PTPRC, RAB8A, RACK1, RAP1B,
RAP2B, RASSF3, RASSF5, RCSD1, RGS18, RHOA, RNASE6, RNF11, RNF13, RPL11, RPL13, RPL13AP6, RPL18AP3, RPL23, RPL23A, RPL23AP7, RPL28, RPL34, RPL35, RPL35A, RPL36AL, RPL37A, RPL41, RPL8, RPN1,
RPS12, RPS14P3, RPS16, RPS19, RPS2, RPS21, RPS3, RPS4Y1, RPS6, RPS9, RSRP1, RTN3, RUFY1, S100A11, SAMHD1, SARAF, SAT1, SELENOT, SERINC3, SETP4, SH3BGRL, SLC7A7, SNAP23, SNX3, SP110,
SRGN, SRP14, SULF2, SUMO2, SUMO4, TLR8, TM9SF2, TMA7, TMBIM1, TMED2, TMEM123, TMSB10, TMSB4X, TNFSF10, TNFSF13B, TRAM1, TRBV27, TRIM22, TRMT112, TUBA4A, TUBB1, TXNIP, TYROBP, UBC, UHMK1,
VAMP8, VDAC2, VMP1, WSB1, YBX1, YPEL5, YWHAE, YWHAZ, ZNF217, ZNF652

Set: familial hypercholesterolemia DOID-13810 human GSE6054 sample 909
Study: GSE6054
